Organism: Homo sapiens
Source: Enrichr library LINCS L1000 Chem Pert
Set type: genes differentially expressed after treatment with a drug or compound
Resource: https://clue.io/

Up-regulated or higher (84):
HLTF, CD81, TJAP1, KCNMA1, ITGA2B, ADRA1A, CHML, CDHR1, PNMA2, TADA3, STK39, EP300, TGS1, TBC1D31, SIGLEC8, DNAI2, ASRGL1, SLC5A6, AMZ2, HEBP1, POLD4, TNFRSF9, ANKRD12, ITGB3, BLTP1,
LOXL1, CAPZA2, AKT3, FN1, ZNF287, CLN3, TANK, PPAN, IL17RC, IL13RA1, ZNF329, HLF, HSP90B1, ACO2, LMX1B, AASS, HNRNPM, DICER1, CCNC, AVP, SH3BP5, CCL25, BMP7, LOC440434, PLCE1,
PTK2B, MARS1, ARRB2, UTP14A, CDKN1A, IFT122, ATP2B2, TBC1D1, AKR1A1, MEAK7, BGN, AKR1B1, NCKAP1, VAMP2, CEP57, ERLIN1, LOC440792, CHRM3, PAX4, NUP214, ALDH3A1, PSMD12, MELK, ASB4, LRRC14,
CCHCR1, CASKIN2, IDUA, CPD, CEP76, HNRNPAB, PHGDH, AZGP1P1, TNK2

Down-regulated or lower (35):
ADAMTS8, ADAR, ADCY2, AGPAT4, ATF4, ATP2A3, ATXN10, BCL7A, BMP10, C1orf35, C2, CDK2, CETN3, CLDN15, CLINT1, CPN2, CRYZ, CTTN, CYP51A1, DGCR6L, DMWD, DOCK9, DPYSL4, DYNLL1, FAM120A,
FAM53B, FFAR2, FPGT, HLA-DRA, HLA-F-AS1, ICAM3, JPT2, LHFPL6, PTPN12, PYGL

Gene list: CPC009 HEPG2 6H-BRD-K89224880-10.0
